Gene set: BE-10-NK39_10uM
Species: Homo sapiens
Database: Harmonizome dataset NIBR DRUG-seq U2OS MoA Box Gene Expression Profiles
Description: Dose=10uM, Nbi-30775, CRF1 Antagonists targeting CRHR1 (Novartis, 9821250)
Link: https://pubchem.ncbi.nlm.nih.gov/compound/9821250
Set type: drug perturbation
Association: gene-drug perturbation associations by differential expression of gene following drug perturbation
Measurement: gene expression by RNA-seq

Increased expression (52):
NPC2 MT2A TIMP1 NNMT RPL28 ZNF90 RPS11 IL18 RPL27A RPL10A CST3 RPL13A TMSB10 TSTD1 C12orf57 GLRX RPL32 WDR45 RPS18 RPL5 RPS4X RPL23 RPL19 UBALD2 EEF1D
APOBEC3B RPS17 RPL34 MDK CCN2 RPL3 RPL12 CLPTM1L POLD4 CREB3L4 RPL35 RPS5 RPL37 POPDC2 PMEPA1 POLR2I BLOC1S1 RACK1 NOP53 RPS13 SPSB3 FAU BEST1 RPLP0 RPL21
RPL15 TMEM256

Decreased expression (46):
JPT1, DDIT4, STOM, CCT7, TPI1, MTCH1, EBNA1BP2, MADD, DNAJC5, PDLIM1, FKBP4, ADRM1, CALB2, PRELID1, KPNB1, PHGDH, TOMM40, MAN2C1, NRIP3, PSMD8, SLC6A9, P4HA2, IPO4, CCDC137, BIRC5,
SMG9, IDH3B, TICRR, HNRNPM, PSME3, PRDX1, HYAL2, APMAP, PSMD3, SMIM10L1, HNRNPA2B1, NUDT15, TXNDC5, TMEM37, SLC25A12, HSP90AB1, GPATCH4, CXADR, PITX2, DNAJA1, PHF19
